Organism: Homo sapiens
Source: Enrichr library LINCS L1000 Chem Pert
Set type: genes differentially expressed after treatment with a drug or compound
Resource: https://clue.io/

Up-regulated or higher (65):
TXNIP TMT1A SULT1A1 CFB AARS1 VCAN EVI2B HMOX1 FZD2 TSC22D3 CCPG1 SHMT2 CYFIP2 PHGDH GJA1 PMAIP1 EPHX1 NAT1 TRIM38 PLAAT4 DEFB1 PDZK1IP1 PGGHG ASNS FAM107A
ABHD4 SLC4A4 ISCU KRT20 CLU RAB31 LOC100505650 ATP2B1 WIPI1 MRPS16 SNHG32 ADAMTS1 LAMA3 IFNGR1 PNMA8A NCOA1 TNFAIP2 H2BC5 PSAT1 ZBTB18 SCPEP1 XIST HSD17B4 REG1A RARRES1
BCL6 NFKBIA BST2 SLC46A3 IGFBP5 SULT1C2 VTCN1 TNFSF13 NUPR1 F13A1 H2AC6 UCHL1 EPRS1 SLC38A1 DDIT4

Down-regulated or lower (53):
- ADRB2 (adrenoceptor beta 2)
- AKAP12 (A-kinase anchoring protein 12)
- ALDH1A3 (aldehyde dehydrogenase 1 family member A3)
- ANPEP (alanyl aminopeptidase, membrane)
- ANXA3 (annexin A3)
- AREG (amphiregulin)
- ARL4C (ARF like GTPase 4C)
- BZW2 (basic leucine zipper and W2 domains 2)
- CAV1 (caveolin 1)
- CAV2 (caveolin 2)
- CAVIN1 (caveolae associated protein 1)
- CCND1 (cyclin D1)
- CDC25A (cell division cycle 25A)
- CST7 (cystatin F)
- DMD (dystrophin)
- DPT (dermatopontin)
- DUSP4 (dual specificity phosphatase 4)
- DUSP5 (dual specificity phosphatase 5)
- EGR1 (early growth response 1)
- ELOVL6 (ELOVL fatty acid elongase 6)
- EREG (epiregulin)
- ETV5 (ETS variant transcription factor 5)
- F2RL1 (F2R like trypsin receptor 1)
- F3 (coagulation factor III, tissue factor)
- FOSL1 (FOS like 1, AP-1 transcription factor subunit)
- FXYD5 (FXYD domain containing ion transport regulator 5)
- HLA-DQB1 (major histocompatibility complex, class II, DQ beta 1)
- HMGA1 (high mobility group AT-hook 1)
- IER3 (immediate early response 3)
- IFRD2 (interferon related developmental regulator 2)
- JUN (Jun proto-oncogene, AP-1 transcription factor subunit)
- KIT (KIT proto-oncogene, receptor tyrosine kinase)
- LAPTM4B (lysosomal protein transmembrane 4 beta)
- LYZ (lysozyme)
- MAFF (MAF bZIP transcription factor F)
- MMP9 (matrix metallopeptidase 9)
- MYBL2 (MYB proto-oncogene like 2)
- MYO1B (myosin IB)
- NELL2 (neural EGFL like 2)
- PHLDA1 (pleckstrin homology like domain family A member 1)
- PHLDA2 (pleckstrin homology like domain family A member 2)
- RRM2 (ribonucleotide reductase regulatory subunit M2)
- SLC35F2 (solute carrier family 35 member F2)
- SLC43A3 (solute carrier family 43 member 3)
- SPRY2 (sprouty RTK signaling antagonist 2)
- SVIL (supervillin)
- THBS1 (thrombospondin 1)
- TIMP1 (TIMP metallopeptidase inhibitor 1)
- TIMP3 (TIMP metallopeptidase inhibitor 3)
- TM4SF1 (transmembrane 4 L six family member 1)
- TSPAN13 (tetraspanin 13)
- TUBB6 (tubulin beta 6 class V)
- VSNL1 (visinin like 1)

Set: LJP005 BT20 24H-pelitinib-0.37
